Organism: Homo sapiens
Source: Harmonizome dataset Carcinogenome Chemical Perturbation Carcinogenicity Signatures
Set type: small molecule perturbation
Association: gene-small molecule perturbation associations by differential expression of gene following small molecule perturbation
Measurement: gene expression by L1000 assay

Increased expression (6):
- ANO10 (anoctamin 10)
- LOC122526780 (uncharacterized LOC122526780)
- MSRA (methionine sulfoxide reductase A)
- POLG2 (DNA polymerase gamma 2, accessory subunit)
- IKBKE (inhibitor of nuclear factor kappa B kinase subunit epsilon)
- NOL3 (nucleolar protein 3)

Decreased expression (6):
S100P, HPRT1, AKR7A2, PSMD10, LOC124907782, UTP14A

Set: CRCGN015_HEPG2_48H:G12
n-nitrosopyrrolidine 11.67 um perturbation at 48 h in HEPG2 (Carcinogenome)
